# CPC005 MCF7 6H-rhodomyrtoxin b-10.0

Organism: Homo sapiens
Source: Enrichr library LINCS L1000 Chem Pert
Set type: genes differentially expressed after treatment with a drug or compound
Resource: https://clue.io/

Up-regulated or higher (48):
C1orf35 STAT1 BHLHE40 DDR2 CDH3 AP3S2 AMDHD2 ITPR1 B3GALT4 CCNH GUCY1B1 DPT BCAT2 ACO2 CCR9 FAM149B1 CDC14B FGA ADH5 SMNDC1 TLCD3A COIL FRMPD1 SORBS3 EEF1D
CLEC4A ARHGAP28 GUCY1B2 POLD4 COPZ2 DEFB1 CYLD ESR1 NEDD4L CDKN2A CR2 TRIM13 EXOG AK2 COL10A1 ASRGL1 FAIM HLA-DRA MVB12B ALOX5AP FBXL12 ADCY2 CTDSPL

Down-regulated or lower (21):
ADSL, AFF1, AGGF1, ANK2, ANO10, ARTN, ASGR1, CCHCR1, CDC27, CNOT4, DDB2, DTX2, EED, FBLN5, HNRNPA3, JUN, MACF1, MELK, PTPN6, ST8SIA3, TUBB6
